# CPC008 MCF7 6H-ncgc00182393-01-10.0

Organism: Homo sapiens
Source: Enrichr library LINCS L1000 Chem Pert
Set type: genes differentially expressed after treatment with a drug or compound
Resource: https://clue.io/

Up-regulated or higher (70):
- MELK (maternal embryonic leucine zipper kinase)
- CCKAR (cholecystokinin A receptor)
- ILK (integrin linked kinase)
- SH3BP5 (SH3 domain binding protein 5)
- ERLIN1 (ER lipid raft associated 1)
- HSPH1 (heat shock protein family H (Hsp110) member 1)
- ABCA5 (ATP binding cassette subfamily A member 5)
- ABCC5 (ATP binding cassette subfamily C member 5)
- DNAI2 (dynein axonemal intermediate chain 2)
- UTP14A (UTP14A small subunit processome component)
- C5 (complement C5)
- FAM149B1 (family with sequence similarity 149 member B1)
- AK2 (adenylate kinase 2)
- BRD3OS (BRD3 opposite strand)
- PTK2B (protein tyrosine kinase 2 beta)
- MARS1 (methionyl-tRNA synthetase 1)
- ATXN2L (ataxin 2 like)
- PNLIPRP2 (pancreatic lipase related protein 2 (gene/pseudogene))
- NPM1 (nucleophosmin 1)
- PLK1 (polo like kinase 1)
- GARRE1 (granule associated Rac and RHOG effector 1)
- FOXC2 (forkhead box C2)
- ANXA2P2 (annexin A2 pseudogene 2)
- DICER1 (dicer 1, ribonuclease III)
- DMAC2 (distal membrane arm assembly component 2)
- BBX (BBX high mobility group box domain containing)
- ATG3 (autophagy related 3)
- CACNG5 (calcium voltage-gated channel auxiliary subunit gamma 5)
- HNF4G (hepatocyte nuclear factor 4 gamma)
- GTF2E2 (general transcription factor IIE subunit 2)
- DYRK2 (dual specificity tyrosine phosphorylation regulated kinase 2)
- ZNF586 (zinc finger protein 586)
- NREP (neuronal regeneration related protein)
- ATP6V1E1 (ATPase H+ transporting V1 subunit E1)
- CLTB (clathrin light chain B)
- ALG12 (ALG12 alpha-1,6-mannosyltransferase)
- BSPRY (B-box and SPRY domain containing)
- CORO1A (coronin 1A)
- TBC1D1 (TBC1 domain family member 1)
- FUT8 (fucosyltransferase 8)
- AQP7 (aquaporin 7)
- UBQLN2 (ubiquilin 2)
- CEP104 (centrosomal protein 104)
- JPT2 (Jupiter microtubule associated homolog 2)
- HSP90B1 (heat shock protein 90 beta family member 1)
- CRBN (cereblon)
- SLC25A46 (solute carrier family 25 member 46)
- APOE (apolipoprotein E)
- IFNGR1 (interferon gamma receptor 1)
- NPR2 (natriuretic peptide receptor 2)
- HOMER2 (homer scaffold protein 2)
- HSD17B11 (hydroxysteroid 17-beta dehydrogenase 11)
- HERC6 (HECT and RLD domain containing E3 ubiquitin protein ligase family member 6)
- AASS (aminoadipate-semialdehyde synthase)
- DUSP5 (dual specificity phosphatase 5)
- HOPX (HOP homeobox)
- CCR9 (C-C motif chemokine receptor 9)
- FBXL12 (F-box and leucine rich repeat protein 12)
- COL4A3 (collagen type IV alpha 3 chain)
- IGHM (immunoglobulin heavy constant mu)
- ANXA2P1 (annexin A2 pseudogene 1)
- CDHR1 (cadherin related family member 1)
- GYPA (glycophorin A (MNS blood group))
- LAP3 (leucine aminopeptidase 3)
- ELAC2 (elaC ribonuclease Z 2)
- CLN8 (CLN8 transmembrane ER and ERGIC protein)
- AP2S1 (adaptor related protein complex 2 subunit sigma 1)
- ADH5 (alcohol dehydrogenase 5 (class III), chi polypeptide)
- CACNG4 (calcium voltage-gated channel auxiliary subunit gamma 4)
- CCL25 (C-C motif chemokine ligand 25)

Down-regulated or lower (45):
ZSCAN12, CTTN, STAT5B, H2BC8, UBE3C, ZYX, CPNE3, HTR5A, BCL6, EFCAB14, ZSCAN16, EGFR, ZNHIT3, NPRL3, WNT7A, COPB2, ZNHIT2, PKLR, CD320, ZNHIT6, ZNF79, GDPD5, SPAG7, ITGA8, IPO13,
ADCY9, RPL18, ATP2B2, ATXN10, ALMS1, EBP, PDE4DIP, POU4F3, ZCCHC4, FKBP1A, NPAS2, LPCAT4, WSB2, GRIA3, HAX1, ASMT, ZNF787, RLBP1, ZNF783, ARID3B
